# Ethylestrenol-390 mg/kg in CMC-Rat-Liver-3d

Organism: Rattus norvegicus
Source: Enrichr library DrugMatrix
Set type: genes differentially expressed in rat or human cells and tissues after a compound
Resource: https://ntp.niehs.nih.gov/drugmatrix/

Up-regulated or higher (299):
RGD1564906, Slc39a4, Cd14, Micos10, Gys2, Tmem126a, Aldh3a2, UGT1A6, Rps11, Psma1, Gstm1, Acox2, Mterf4, Bola3, Cltc, Churc1, Tmed2, As3mt, Cyp3a23-3a1, Gnpnat1, Psma6, Mrpl53, Spcs3, Serp1, Ebpl,
Clpx, Pbld1, Chchd6, Acsl1, Banf1, Mif, Decr1, Ppcs, Fabp2, Fcf1, Slc37a4, Arf5, Nipsnap3a, Bkgd, Srsf5, Atp5f1d, Mmp2, Vps29, Hibch, Ephx1, Katnbl1, Rmnd5a, Napa, Immt, Fabp7,
Eef2, Cisd1, Tpsb2, Hmga2, Cpt2, Reep6, Arf4, Dnajc15, Ugt2b15, Gtf2h5, Dnajb9, Ahcy, Enpp2, Rex1bd, Sdhd, Mrpl17, Ndufb5, Psmb7, Atp5mc1, Dlat, Eif2s1, Emc3, Timm13, Atp5f1c, Gamt,
Suclg1, Uqcrh, Slc2a2, Ptcd3, Vnn1, Ugdh, Esd, Snx3, Adsl, Commd5, Hsd17b2, Txn1, Gsta2, Mrpl11, Bzw1, Cidea, Hnrnpm, Acadvl, Ranbp1, Stard7, Ndufa5, Lamp1, Rexo2, Lactb2, Ctsd,
Dhtkd1, Ddc, Acox1, Cycs, Babam2, Ncln, Hsd3b7, Psmb3, Prdx1, Haao, Abcb6, Hspe1, Mal2, Pgk1, Apoo, Gk, Alas1, Auh, Adi1, Ak3, Mrpl16, Rpl12, Rpl39, Mrps5, Nudt7,
Pmpca, Nme1, Gabarap, Tmem150a, Slc22a18, Apoa1, Aifm1, Gdi2, Pdk2, Tmem205, Psma5, Fkbp11, Hprt1, Bcap31, CES5, Gfm1, Hsbp1, Glyatl2, Abcc2, Dus1l, Cyb5a, Hmgn3, Fth1, Pgam1, Rpl6,
Rab5if, Osbpl9, Lgals8, Tcea3, Rps20, Vdac2, Cyp3a18, Mrps7, Akr1d1, Cdh1, Eif2s2, Slc27a2, Mrps14, Me1, LOC302085, Retsat, Inhbe, Hsd17b12, Rack1, Creg1, Ubl3, Clu, Sec11c, Canx, Tcp1,
Zwint, Hacl1, Gphra, Sec23b, Fads1, Sod2, Pigr, Pold4, Acaa2, Acads, Tram1, Plin3, Slc40a1, Larp4b, Hibadh, Abcb11, Pfkfb1, Slc10a1, Atp5mc3, Npm1, Isyna1, RGD1561181, P4hb, Lrpprc, Aox1,
Psmd2, Fmo3, Akr7a3, Naxd, Ehhadh, Tsen34, Pdcd2, Aasdhppt, Alg5, Shmt2, Hadhb, Fgf2, Atp5po, Pabir1, Dhrs1, Cbr4, Ndufb11, Ube2l6, Slc25a20, Eef1b2, Adtrp, Bri3, Ppp4r3a, Trappc6a, Nptxr,
Crot, Trap1, Cox14, Mrpl30, Perp, Atp5pb, Tent2, Dhdds, Btf3, Adh4, Uxt, Ca3, Lyplal1, Rps10, Cyp2c6, Acaa1b, Selenof, Pnpla2, Mrpl32, Vmp1, Ubqln1, Gsr, G3bp2, Tmem14c, Rdh16,
Uqcrc2, Mrps35, Cmbl, Eef1e1, Cmc1, Trappc13, Pcca, Rps19, Acat1, Timm10b, Pdia3, Tomm22, Cmpk1, Scn4a, Sds, Mrpl14, Orm1, Gstt3, Echs1, Dnpep, Pitrm1, Rpl10a, Slc25a10, Rab11a, Grpel1,
C1qbp, Rpsa, Pgrmc1, Ephx2, Washc3, Mrpl41, Sec11a, Kcna2, Txlnb, Cks1b, Sephs2, Prdx2, Timm10, Pfdn1, Abhd14b, Eci3, Acsm2, Nqo1, Abcc3, Srm, Timm23, Mtx2, Pyroxd2, Akr1a1

Down-regulated or lower (301):
Abca8a, Abcc6, Acly, Acsl4, Acss2, Acta2, Adh1c, Adhfe1, Adora3, Agpat2, Agxt2, Aif1, Akr1c14, Alas2, Alcam, Amacr, Amfr, Ammecr1l, Anapc11, Ang, Ankrd13c, Apcs, Apoa2, Apoa5, Apoc1,
Apoe, Arap1, Asgr1, Asgr2, Aspg, Tat, Atf3, Atp1b1, Atp5mf, Avpr1a, Azgp1, Baat, Bckdhb, Bola1, Btg2, C1qa, C1qb, C1qc, C1s, C2, C3, C4bpa, C4bpb, C9, Carhsp1,
Ccdc80, Ccl6, Cd302, Cd74, Cdc50a, Cdo1, Cela1, Ces1c, Cfi, Cideb, Clec4f, Clp1, Col14a1, Col4a1, Comt, Cops9, Cp, Cpb2, Cpn1, Cpq, Csad, Csrp1, Cth, Ctss, Cxcl12,
Cyp1a2, Cyp2a2, Cyp2c11, Cyp2e1, Cyp2f4, Cyp4f6, Cyp51, Cyp7a1, Depp1, Dgat2, Dlc1, Dmgdh, Dnajc3, Dnase1l3, Ebp, Ece1, Echdc1, Egfr, Ei24, Eif5, Enpep, F10, Fabp1, Fads2, Fahd2a,
Fbp1, Fcgrt, Fcna, Fetub, Fgb, Fmo1, G6pc1, Gbe1, Gc, Gchfr, Gck, Gckr, Gclc, Gda, Glod5, Gls2, Glul, Gnb1, Gnmt, Grhpr, Gsta3, H1f0, Hadh, Hao2, Havcr1,
Helz2, Hhex, Hmgn1, Hnrnpk, Hp, Hrg, Hsd17b10, Hsd17b6, HSD3B, Hspa5, Hspa8, Icam1, Id3, Idi1, Ifngr1, Igfbp3, Il33, Inpp5d, Insig2, Irf2bpl, Itih3, Itih4, Itm2c, Jtb, Khk,
Pnp, Klkb1, Kynu, Lamp2, Lamtor2, Lcat, Ldha, Lipc, LOC120102456, LOC685548, Lrp1, Lsr, Lypla1, Lyve1, Macroh2a1, Map2k5, Mat1a, Mbl1, Mgat4b, Mgst1, Mpc1, Mpnd, Mrfap1, Mrpl27, Msmo1,
Msrb1, Mtarc2, Mvd, Ndufa3, Ndufb7, Nit2, Nlgn2, Notch2, Npc2, Nrbp2, Nrep, Nsdhl, Nudt4, Oaf, Os9, Osgin1, Otc, Pah, Papss2, Pck1, Pdia5, Pecr, Pemt, Phlda3, Pitpnb,
Pkdcc, Pkig, Pklr, Plg, Plpp3, Pmvk, Pnrc1, Pc, Pon1, Pon2, Popdc2, Ppdpf, Ppif, Ppp1r3c, Ppp2ca, Prdx4, Prkd3, Prodh1, Prodh2, Prph, Pts, Pttg1ip, Pxmp2, Rab29, Rarres2,
Rbp1, Rdh11, Reln, RGD1565157, RGD1565889, Rida, Rnase4, Rnaset2, Rnf8, Rnls, Rpl10, Rpl32, Rps15, RT1-Da, Sc5d, Sdc2, Sdf4, Sdhb, Selenop, Serpina10, Serpina11, Serpina3c, Serpina3m, Serpina3n, Serpind1,
Serping1, Sert1, Slc25a25, Slc34a2, Slco2b1, Smad5, Smpd1, Snrnp25, Snw1, Sod1, Sparc, Spp2, Srd5a1, Stac3, Stard10, Stat2, Stt3b, Sub1, Sult1a1, SULT1C1, Sult1e1, Sult2a1, Sypl1, Tagln2, Tars1,
Tmbim6, Tmed9, Tmem176a, Tmem256, Tmem50a, Tpt1, Trir, Tsc22d1, Tspan12, Tspan3, Tst, Ttc13, Ttn, Tubb4b, Txndc15, Txnip, Tyrobp, Upb1, Urah, Urod, Vegfa, Vkorc1, Vtn, Xpc, Xpo7,
Zfp36l1
